Gene list: CPC006 HA1E 6H-BRD-K57080016-80.0
Species: Homo sapiens
Database: Enrichr library LINCS L1000 Chem Pert
Set type: genes differentially expressed after treatment with a drug or compound
Resource: https://clue.io/

Up-regulated or higher (37):
- SOX4 (SRY-box transcription factor 4)
- CACNA1I (calcium voltage-gated channel subunit alpha1 I)
- ARID3B (AT-rich interaction domain 3B)
- TSPAN3 (tetraspanin 3)
- MEAK7 (MTOR associated protein MEAK7)
- OXA1L (OXA1L mitochondrial inner membrane insertase)
- DSG2 (desmoglein 2)
- ATP6V0E1 (ATPase H+ transporting V0 subunit e1)
- TMEM267 (transmembrane protein 267)
- ISG20 (interferon stimulated exonuclease gene 20)
- ARFIP2 (ARF interacting protein 2)
- BEX4 (brain expressed X-linked 4)
- PGAM1 (phosphoglycerate mutase 1)
- REX1BD (required for excision 1-B domain containing)
- DLGAP2 (DLG associated protein 2)
- SLC29A1 (solute carrier family 29 member 1 (Augustine blood group))
- AFF1 (ALF transcription elongation factor 1)
- BNC2 (basonuclin zinc finger protein 2)
- ADRA1A (adrenoceptor alpha 1A)
- RBCK1 (RANBP2-type and C3HC4-type zinc finger containing 1)
- PKIG (cAMP-dependent protein kinase inhibitor gamma)
- NCR1 (natural cytotoxicity triggering receptor 1)
- ADRB3 (adrenoceptor beta 3)
- LRPAP1 (LDL receptor related protein associated protein 1)
- KCNH6 (potassium voltage-gated channel subfamily H member 6)
- CHRD (chordin)
- IGFBP1 (insulin like growth factor binding protein 1)
- ITGA4 (integrin subunit alpha 4)
- INTS9 (integrator complex subunit 9)
- TMEM97 (transmembrane protein 97)
- PPID (peptidylprolyl isomerase D)
- CDADC1 (cytidine and dCMP deaminase domain containing 1)
- AVP (arginine vasopressin)
- P2RY2 (purinergic receptor P2Y2)
- RGS2 (regulator of G protein signaling 2)
- FOXM1 (forkhead box M1)
- CMKLR1 (chemerin chemokine-like receptor 1)

Down-regulated or lower (39):
ABCA5, ABCA6, ALG12, AMACR, ANXA11, AQP1, ATP2C1, BCR, BHLHE40, BMP1, CA4, CARMIL1, CDC40, CEP290, CHAT, CHRNB1, CPEB1, DDX18, DPP6, EHMT1, FAM149B1, FBXO11, FHL1, GPD2, HDAC6,
HLA-DMA, KNG1, LEPR, LINC01565, LMO4, MTCL1, PKLR, PRPF18, PSMD9, PTPN1, RUVBL1, SESN1, SH3BP5, SMNDC1
